# CPC018 MCF7 24H-rottlerin ncgc00025228-11-10.0

Organism: Homo sapiens
Source: Enrichr library LINCS L1000 Chem Pert
Set type: genes differentially expressed after treatment with a drug or compound
Resource: https://clue.io/

Up-regulated or higher (160):
AASS, ABHD6, ACAA2, ACTG1, ADAMTS7, ADCYAP1, ADH5, AKR1C2, ALG12, APEH, APMAP, APOE, ARHGAP12, ARID4A, ARID5B, ASMTL, ASRGL1, ATN1, ATP1B1, ATP2B1, BHLHE40, BRD3OS, BTF3P11, C5, CAPG,
CAV2, CBLL1, CCL17, CCL25, CCR9, CDC14B, CDC42EP4, CDH3, CDHR1, CEP68, CEP76, CETN1, CFAP68, CFH, CHAC1, CLIP1, CLU, COL4A3, CPD, CSK, CTRB2, CYLD, CYP2E1, CYP2R1, CYP2W1,
DDX18, DHX38, DICER1, DKFZP434A062, DNMT1, DNMT3L, DPM2, DRD2, DTL, DTNA, DYNC2LI1, ENDOU, ENSA, ERLIN1, ESR1, ETS1, ETV2, FBXL12, FBXO9, FERRY3, FOXC2, FOXM1, GAPDH, GMFB, GYS1,
H2BC8, HAVCR1, HLA-DRA, HNF4G, HOMER2, HSD17B11, HSP90B1, HUNK, HUS1, IDUA, IGHM, IL16, IL22RA1, IL6ST, INVS, ITCH, ITGA2B, ITGA4, ITPR1, JPT2, KAZALD1, KCND3, LAP3, LDLRAP1, LILRB3,
LMO4, LOC145678, MAGOHB, MAIP1, MAP2K3, MIA2, NOX1, NPHP4, NPM1, NUDT21, PAX4, PCBD1, PCLAF, PDK3, PGAM1, PGGT1B, PLCE1, PMM2, POU5F1P4, PPFIBP1, PRKAG2, PSG3, PTK2B, PTPRC, PTPRO,
PWP1, REEP5, RERE, RNF34, RPS6KB1, SIGLEC8, SLC25A13, SLC27A3, SMC1A, SPICE1, STK10, SYNGR3, SYNRG, TAF4, TAF6, TBC1D1, TMEM106C, TOX4, TXNRD1, UBQLN2, UCP3, ULK2, UNC93B1, VWA7, YME1L1,
ZNF148, ZNF783, ZNF821, ZNF83, ZSCAN5A, ZSWIM1, ZWILCH, ZWINT, ZXDB, ZXDC

Down-regulated or lower (140):
- ABCC3 (ATP binding cassette subfamily C member 3)
- ACTA1 (actin alpha 1, skeletal muscle)
- ACTB (actin beta)
- ACTR5 (actin related protein 5)
- ADAM3A (ADAM metallopeptidase domain 3A (pseudogene))
- ADAM5 (ADAM metallopeptidase domain 5 (pseudogene))
- ADCK2 (aarF domain containing kinase 2)
- ADCY1 (adenylate cyclase 1)
- ADCY2 (adenylate cyclase 2)
- ADGRB3 (adhesion G protein-coupled receptor B3)
- ADGRE3 (adhesion G protein-coupled receptor E3)
- AKR1C1 (aldo-keto reductase family 1 member C1)
- ALAD (aminolevulinate dehydratase)
- ALDH6A1 (aldehyde dehydrogenase 6 family member A1)
- ALDOA (aldolase, fructose-bisphosphate A)
- AMD1 (adenosylmethionine decarboxylase 1)
- AMH (anti-Mullerian hormone)
- ANKRD2 (ankyrin repeat domain 2)
- ANXA3 (annexin A3)
- APP (amyloid beta precursor protein)
- ARL1 (ARF like GTPase 1)
- ARMC8 (armadillo repeat containing 8)
- ASB1 (ankyrin repeat and SOCS box containing 1)
- ASGR2 (asialoglycoprotein receptor 2)
- ATP5MJ (ATP synthase membrane subunit j)
- ATP6V1D (ATPase H+ transporting V1 subunit D)
- ATP8B4 (ATPase phospholipid transporting 8B4 (putative))
- ATRX (ATRX chromatin remodeler)
- ATXN7L1 (ataxin 7 like 1)
- BABAM2 (BRISC and BRCA1 A complex member 2)
- BACH1 (BTB domain and CNC homolog 1)
- BAHD1 (bromo adjacent homology domain containing 1)
- BCAT1 (branched chain amino acid transaminase 1)
- BCL7A (BAF chromatin remodeling complex subunit BCL7A)
- BMP1 (bone morphogenetic protein 1)
- BRCA2 (BRCA2 DNA repair associated)
- CADM4 (cell adhesion molecule 4)
- CALR (calreticulin)
- CAPRIN1 (cell cycle associated protein 1)
- CAPRIN2 (caprin family member 2)
- CASK (calcium/calmodulin dependent serine protein kinase)
- CASP10 (caspase 10)
- CCDC33 (coiled-coil domain containing 33)
- CD47 (CD47 molecule)
- CDC14B (cell division cycle 14B)
- CDC16 (cell division cycle 16)
- CDKL5 (cyclin dependent kinase like 5)
- CES3 (carboxylesterase 3)
- CETP (cholesteryl ester transfer protein)
- CHI3L1 (chitinase 3 like 1)
- CIB2 (calcium and integrin binding family member 2)
- CLEC1B (C-type lectin domain family 1 member B)
- CLSTN1 (calsyntenin 1)
- CMA1 (chymase 1)
- CNOT4 (CCR4-NOT transcription complex subunit 4)
- CNTLN (centlein)
- COG4 (component of oligomeric golgi complex 4)
- COL4A6 (collagen type IV alpha 6 chain)
- COL5A1 (collagen type V alpha 1 chain)
- COPB2 (coat protein complex I subunit beta 2)
- CREBBP (CREB binding lysine acetyltransferase)
- CREBZF (CREB/ATF bZIP transcription factor)
- CUL3 (cullin 3)
- CYP2C9 (cytochrome P450 family 2 subfamily C member 9)
- DAXX (death domain associated protein)
- DBN1 (drebrin 1)
- DCAKD (dephospho-CoA kinase domain containing)
- DDR1 (discoidin domain receptor tyrosine kinase 1)
- DEGS1 (delta 4-desaturase, sphingolipid 1)
- DNAJC1 (DnaJ heat shock protein family (Hsp40) member C1)
- DNAJC4 (DnaJ heat shock protein family (Hsp40) member C4)
- DPY19L1 (dpy-19 like C-mannosyltransferase 1)
- DSP (desmoplakin)
- DUSP3 (dual specificity phosphatase 3)
- DYNLL1 (dynein light chain LC8-type 1)
- EED (embryonic ectoderm development)
- EGFR (epidermal growth factor receptor)
- EVA1B (eva-1 homolog B)
- FAM215A (family with sequence similarity 215 member A)
- FERMT2 (FERM domain containing kindlin 2)
- FEZ2 (fasciculation and elongation protein zeta 2)
- FH (fumarate hydratase)
- FLAD1 (flavin adenine dinucleotide synthetase 1)
- FLJ11292
- FOLH1 (folate hydrolase 1)
- FXYD3 (FXYD domain containing ion transport regulator 3)
- GMIP (GEM interacting protein)
- GPATCH3 (G-patch domain containing 3)
- GPR161 (G protein-coupled receptor 161)
- GPR88 (G protein-coupled receptor 88)
- GPX7 (glutathione peroxidase 7)
- GRK3 (G protein-coupled receptor kinase 3)
- GTF2E2 (general transcription factor IIE subunit 2)
- GUCY1A2 (guanylate cyclase 1 soluble subunit alpha 2)
- H2AC6 (H2A clustered histone 6)
- H2AC8 (H2A clustered histone 8)
- H2BC5 (H2B clustered histone 5)
- HADHB (hydroxyacyl-CoA dehydrogenase trifunctional multienzyme complex subunit beta)
- HAMP (hepcidin antimicrobial peptide)
- HROB (homologous recombination factor with OB-fold)
- IKBKE (inhibitor of nuclear factor kappa B kinase subunit epsilon)
- IL1B (interleukin 1 beta)
- JMJD6 (jumonji domain containing 6, arginine demethylase and lysine hydroxylase)
- KIF14 (kinesin family member 14)
- KIFBP (kinesin family binding protein)
- MACF1 (microtubule actin crosslinking factor 1)
- MAOB (monoamine oxidase B)
- MBTPS1 (membrane bound transcription factor peptidase, site 1)
- MEF2C (myocyte enhancer factor 2C)
- MYL9 (myosin light chain 9)
- NALF2 (NALCN channel auxiliary factor 2)
- NENF (neudesin neurotrophic factor)
- NET1 (neuroepithelial cell transforming 1)
- NTRK2 (neurotrophic receptor tyrosine kinase 2)
- OXCT1 (3-oxoacid CoA-transferase 1)
- PAFAH1B3 (platelet activating factor acetylhydrolase 1b catalytic subunit 3)
- PAK4 (p21 (RAC1) activated kinase 4)
- PLEKHJ1 (pleckstrin homology domain containing J1)
- PRUNE1 (prune exopolyphosphatase 1)
- PSME2 (proteasome activator subunit 2)
- PTPRC (protein tyrosine phosphatase receptor type C)
- RAB11B (RAB11B, member RAS oncogene family)
- RAB31 (RAB31, member RAS oncogene family)
- RABGAP1L (RAB GTPase activating protein 1 like)
- RETREG1 (reticulophagy regulator 1)
- RETREG2 (reticulophagy regulator family member 2)
- SACK1E (scaffolding CK1 anchoring protein E)
- SATB1 (SATB homeobox 1)
- SDHB (succinate dehydrogenase complex iron sulfur subunit B)
- SMARCC1 (SWI/SNF related BAF chromatin remodeling complex subunit C1)
- SRPK1 (SRSF protein kinase 1)
- SRPRB (SRP receptor subunit beta)
- STAT5B (signal transducer and activator of transcription 5B)
- SYNE2 (spectrin repeat containing nuclear envelope protein 2)
- TFDP1 (transcription factor Dp-1)
- TGFBR2 (transforming growth factor beta receptor 2)
- TIMM17B (translocase of inner mitochondrial membrane 17B)
- TOR1A (torsin family 1 member A)
- TRAM2 (translocation associated membrane protein 2)
- ZC2HC1C (zinc finger C2HC-type containing 1C)
